# CPC006 AGS 6H-bi 2536-10.0

Organism: Homo sapiens
Source: Enrichr library LINCS L1000 Chem Pert
Set type: genes differentially expressed after treatment with a drug or compound
Resource: https://clue.io/

Up-regulated or higher (131):
AASS, ABCF2, ABHD6, ABR, ACAA2, ALDH3A2, ALDH7A1, ANKRA2, APMAP, APOE, AQP4, ARHGAP28, ATP6V0A1, AURKA, AVP, B9D2, BCL7C, BRD3OS, BTD, BTF3P11, BTG1, CA12, CALCRL, CAPN10, CAPN9,
CBFA2T2, CCND2, CD164, CDC14B, CDH3, CHRDL1, CILP, CLPX, COPS7B, COPS8, DBI, DECR2, DICER1, DLGAP4, DNMT1, DTNA, DTX2, EDEM2, EI24, ETV2, FLJ42627, FOXC2, GABBR2, GABRA6, GMFB,
GNB5, GRK6, HAB1, HAVCR1, HIC2, HLA-DRA, HNRNPA3, HSPA1L, HTR5A, HUNK, HUS1, IDE, IDH3B, IFNGR1, IGHM, IL16, IL22RA1, INO80B, INTS9, IQCH, ITPR1, JMJD7, JUN, KDM4A, KDM5B,
KRT6A, LEPR, MAP2K2, MARS1, MEAK7, MEIS3P1, MRM1, MT1G, MTMR7, NAXD, NBR1, NCR3, NEU2, NOS2, NOTCH1, NPTN, NRXN2, ODR4, P4HA2, PATJ, PCNA, PDE6G, PHACTR1, PHKA1, PNP,
PPFIBP2, PPID, PREPL, PRKCI, PRKX, PRPF4, PRR14, PTMA, PTPN21, RAD50, RSU1, SLC25A4, SRCAP, ST8SIA3, TAF1A, TAF9B, TANC2, TANK, TAOK2, TBC1D1, TCF12, TCP11L1, TJP1, TLR5, UBR7,
USP15, WASHC4, XK, ZFAND5, ZNF821, ZNF83

Down-regulated or lower (81):
BTG3, MACF1, CDC23, SH3BP5, ZNHIT6, FKBP11, DCUN1D4, FKBP4, VPS72, ARHGAP25, CCDC15, FABP7, TOP2A, CAPZB, ZSCAN16, CCNH, HADHB, ATRX, ACO2, CYP1A1, CDKN1C, EHMT1, MYBL2, CEP57, ZNF787,
AZI2, GHITM, UBE3C, CISD1, BOP1, ZNF79, ASGR2, PCM1, DNAJC4, GATA3, SLC25A16, KDSR, COPB2, ALDOA, ZNHIT3, NIPSNAP1, CENPM, CFAP410, ARID3B, DKC1, DHRS2, ARHGAP15, CHI3L1, ADSS2, AKR1C1,
ZNHIT2, NALF2, NMT1, TSPAN6, CTSD, GNG11, INTS15, ADGRB3, ATP2A3, HADHA, AURKA, DPY19L2P2, GNAI2, EPRS1, CLEC1B, APOC4, FAM13A, PRR15L, CHKB, NR2E1, NR2C2, YJU2, CCL5, TMEM242, BCAT1,
MTCL1, NPRL2, FERMT2, CTNND1, BAHCC1, CDV3
